Organism: Homo sapiens
Source: CM4AI KOLF21J CRISPRi Gene Perturbation Atlas, Harmonizome

Up-regulated genes (200):
STRIT1, IDI2, CRYGA, SNX21, SACK1G, GOLGA8K, LRRTM1, PLEK2, FLACC1, ZBED8, GSR, DSPP, MUC13, GIP, LGALS12, LRCOL1, RGS11, TCP11, TMEM132E, PRRT1B, PDE4C, SCIN, SH2D7, C2orf72, MAFA,
NBPF20, ADGB, PCYOX1, UCP3, SLC5A7, NLRP14, TACR2, NLRP6, TNIP3, NPIPA6, GPR61, PRG2, GPRASP3, SLC6A7, LHX2, GIPC3, TNNT2, PAX7, OSTN, DYNLT4, KIAA1614, GMCL2, AMBN, SRP19, APOC1,
OR52N2, NKX3-1, CTSW, RBX1, NTSR2, GOSR1, GPR37L1, AQP1, GOLGA6C, UBQLNL, VCX2, FAM110B, COL20A1, PROZ, CYP27B1, ATRX, GATA3, CXCL1, LLGL2, TMEM225B, ABCA6, NYAP2, ART1, OR2A5, POTEJ,
NRL, ANGPTL8, CCDC42, ACVRL1, IP6K3, ZPBP, CASQ2, RGPD4, ACKR3, SLC6A18, NFXL1, NDRG1, SMIM17, TBC1D10C, MS4A18, EXOC3L1, ADAMTSL2, PCDHA5, RELL2, SPINT3, PHF20L1, HPCAL4, OR14A16, OTOF, AKR1D1,
WSCD2, KCNN4, CFAP126, LYVE1, DNAH5, SLC16A4, OTUD6A, TGM6, PCDHA2, NR1I3, BTNL2, THSD1, PTGDR, USP50, IGF2, SF3B3, CLEC2B, CES3, PCDHB11, LOXL4, TUBA3E, TAS2R46, LOC124906892, GAD2, PIGZ,
MYH13, SPAG8, AGAP4, TRIM31, LOC124905976, COLGALT2, LYPD5, PPP1R3A, HIC1, CYB5R5, DEFB109B, EIF2AK1, SMIM3, POU3F2, SLC17A8, EVPLL, GJB6, TMEM260, TEX46, AKAIN1, COX8C, ADGRF5, SLC6A4, DDAH2, HORMAD1,
WNT4, OIT3, ALAS1, RHAG, GPRC6A, C3orf80, APOBEC1, MGAM, TNFRSF1B, SPATA22, DBH, BARX2, DTNBP1, ENTR1, TM4SF19, HSPA9, SCG2, ABRA, DAPP1, CLDN3, C1orf141, OR51M1, ANKRD30A, GATA1, FBXO15,
AVP, FAM153A, FGF9, APBB1IP, DKK1, ASB4, UGT1A7, GABARAP, PTPN20, LTB, ZNF831, FGL1, DNMT3L, SLC22A7, A3GALT2, SPINK4, LRIT3, IFFO1, TEX48, COPS8, ARPC5, PRPH, CCR6, FUT5, KLF9

Silenced gene: HOXD8
